# HCaRG_OE_GDS1411_72_human_HEK293 embryonal kidney cell line

Organism: Homo sapiens
Source: Harmonizome dataset GEO Signatures of Differentially Expressed Genes for Gene Perturbations
Set type: gene perturbation
Association: gene-gene associations by differential expression of gene A following perturbation of gene B
Measurement: gene expression by microarray

Increased expression (280):
ABCD2, ABCG5, ABHD12, ACAA2, ADA2, AHR, ALDH16A1, ALDOAP2, ALOX15B, AMFR, ANXA13, APELA, ARR3, ARSF, ARSK, ART3, ASB9, ATP6V0D2, AURKC, BARHL1, BASP1-AS1, BMP3, BMP8B, BRINP3-DT, BTF3P11,
C1QTNF1, C20orf203, C3AR1, CA14, CADM2, CALHM3, CALR3, CAPNS2, CARD18, CAVIN3, CCDC137, CCNDBP1, CD69, CDC20, CDKN1B, CDKN2A, CFH, CHD1L, CHMP7, CHRNA10, CLCA1, CLEC18A, CNTN3, COL9A3, CPS1,
CRLF1, CRLS1, CRYGN, CSTF3-DT, CUX2, CYP2A7, CYYR1, DAPL1, DGCR11, DMBX1, DNAI7, DNAJB8-AS1, DNAJC27-AS1, DPP10, EDNRA, EFNB3, EHD4, ERV3-2, ESX1, FAM120C, FAM222A-AS1, FAM43B, FLJ37786, FLJ41455, FLNB,
FMO3, FRAS1, FSTL4, FTHL17, FTL, GCG, GDF11, GJB6, GNAZ, GOLGA1, GPR171, GPRC6A, GSTA4, GTSF1, GUSBP5, HLA-B, HMGB4, HMX1, HNF4A-AS1, HNRNPH2, HOXC13, HPGDS, IGF1, IL7, INPP1,
INTS7, ISOC1, ISX, IVL, KARS1, KCNK13, KCNU1, KIAA0087, KIAA1661, KRTAP2-2, LCP1, LEMD1, LHFPL2, LINC00311, LINC00700, LINC00892, LINC00968, LINC01016, LINC01098, LINC01103, LINC01233, LINC01516, LINC02870, LIPF, LOC100129455,
LOC100268168, LOC100287015, LOC100505776, LOC100506022, LOC100506406, LOC100507201, LOC101927282, LOC101927990, LOC101928020, LOC101928580, LOC101928708, LOC101928893, LOC101928988, LOC283214, LOC283745, LOC285627, LOC400958, LOC440117, LOC441025, LOC643659, LOC729307, LRRC19, LRRC32, LRRK1, MAGEB18,
MAGI1-IT1, MAL2, MANF, MAPRE2, MCF2L2, MDFIC, MGAT4EP, MIR4500HG, MLKL, MMP12, MMP13, MTFR1L, MX2, MXRA8, MYH7, MYOC, NALF1-IT1, NECAB1, NEGR1-IT1, NKX2-5, NMB, NPAT, NPSA, NPY1R, NPY5R,
ODC1, OR10H3, OR2B2, OR2J3, OR5K1, OTX2-AS1, PABPC5, PCDH11Y, PCDHB10, PCDHB5, PCDHB7, PCDHB8, PCDHGB6, PDCL, PHF21A, PNPO, POLR1D, POU6F2-AS2, PPWD1, PRDX2, PRDX6, PROM1, PRPF8, PRPS1, PSEN2,
PTAR1, PTPRR, RAB3GAP1, RASD1, RBM28, RBX1, RGS3, RIC8B, RNF122, RNF187, RNF26, RPE65, RPGRIP1, RPLP1, RPRML, RXRA, SALL4, SAMSN1, SCAND1, SCARA3, SCFD2, SCN1A, SEMA4B, SLC35F3, SLC39A12,
SLC44A3-AS1, SLC7A7, SNHG19, SNX27, SOX2-OT, SPATA2, SPNS2, SPOCK1, SRFBP1, SSTR5-AS1, ST8SIA5, STATH, STRC, SUGP2, TBC1D20, TBL1XR1, TCEAL2, TDRD12, TEX36-AS1, TFDP3, THAP5, TLR8-AS1, TMEM74B, TMSB4Y, TP53RK,
TPGS2, TRBV25-1, TRBV7-8, TRPV4, TSPYL4, TSTD2, TTLL2, TUNAR, TUSC8, TXNDC8, UGT1A, UMPS, UPK1A, VCAM1, VN1R2, WDR53, WDR6, WNT7B, XKR4, XPC, YBX1, YY1AP1, ZCWPW2, ZNF101, ZNF132,
ZNF385D, ZNF549, ZNF582, ZNF781, ZNF831

Decreased expression (196):
GCM2, ZNRD2-DT, LOC219688, LRRC41, ACOX3, SHC1P1, DYNC2LI1, LOC101929162, MGC10814, GH2, TRIM11, LINC02877, RNF183, DCAF5, RASGEF1C, ATP2B1, LOC101927865, DERA, ZNF750, LOC102546299, LHFPL3-AS2, CPNE7, CGNL1, COL23A1, RPL19,
COX5A, SMIM31, UQCRFS1, EWSR1, PPP1R3D, ATP2C2, LINC00174, TBC1D22A-AS1, CCDC80, HMGN2, C1QB, AKAP11, NUP43, PAOX, LHX1, SYNGAP1, FOXI1, CYB5R3, CST1, CPXM1, CORO6, LINC00327, VCP, CYB5A, SUPT5H,
DOC2B, N4BP2L1, ERBB3, PRICKLE1, CES4A, SFTA1P, KCNJ3, BTBD9, IQCF1, ZNF473CR, RTN4RL2, VDAC2, IFNE, COLEC11, MAPKAPK5, GALM, BPESC1, LOC100505570, TDO2, TRAT1, UNC50, OLFML1, PNPLA4, CYB5D1, RPL15,
LOC101926975, PDRG1, HEATR4, FHIP2A, GALNT17, DHX34, MGC4859, SOCS4, RPS2, SYT13, MSX2, LOC100131496, LINC01087, PSMA7, APOBEC3C, LSM6, DPH6-DT, PANX3, GPR83, PPP1R13B, LOC102546226, SLC35B3, ANKRD33B, LCMT1-AS2, FBXL2,
CDK2AP2, LOC440934, ILF2, KRTAP2-3, SLC35D3, TWF2, RPS23, LINC01304, ADGRE3, CCDC9, CELA3A, H4C11, ACBD6, TM2D1, ZNF835, PDE6D, GOLGA2, CCDC157, EPDR1, USP4, DUSP5P1, PPP1R3A, PPME1, TRPM2, ATOH1,
PATE2, ZMYND10, ONECUT1, PPM1N, JOSD1, H4C13, LOC101927735, FAXC, LRRC38, GCSAML, METTL17, CFC1B, SLC47A2, GRB2, MIR622, RPS8, C1QTNF4, ALDH6A1, LRRN4CL, MTMR3, GUCA2B, LOC152225, PIGF, MAMDC2, TPI1,
DNAJB1, SLC16A9, FBLN7, DEFB122, LANCL3, EXTL3, DYNLT5, FBXO25, MYOT, LINC00445, SYT16, SLC25A14, RFPL1S, KCND1, TENT5D, FMN2, LOC221946, LOC101927066, ZDHHC21, SYNCRIP, CALML6, AVPR2, MARCKSL1, LOC100505774, KLRA1P,
SNRPD2, LOC101929680, LINC00996, OTUD5, UTP4, ZFY-AS1, KRT75, BICRA, CCAR1, ASPG, LOC100131532, BTF3, LINC00705, ZFYVE27, STAB2, HK1, MIPEPP3, MAPK3, ZNF561-AS1, RNPEP, RASSF7

Study: GDS1411
Link: http://www.ncbi.nlm.nih.gov/geo/query/acc.cgi?acc=GDS1411
